arachidonic acid-441
Homo sapiens, Harmonizome dataset CMAP Signatures of Differentially Expressed Genes for Small Molecules

Set type: small molecule perturbation
Association: gene-small molecule associations by differential expression of gene following small molecule perturbation
Measurement: gene expression by microarray

Increased expression (99):
TRIM27, PKNOX2, FASTKD5, ASAP1-IT1, CHPF2, TBC1D16, INA, ALAD, RNF41, POLA1, NOD1, WDHD1, CHAF1B, YIPF2, DNM2, B3GAT3, FRMD1, TCTN1, ERG28, GMEB2, NDRG4, CEP170, TBL1X, ARRB2, ARHGEF5,
ZBTB40, LBP, CEP192, ARPC4, RALGAPA1, CAV3, RCAN1, B4GALT1, ESR1, GRB7, RPS11, LINC00574, CAMK2G, PTPRA, TULP3, H3C8, ECI2, SLC6A3, PHKA2, KLF6, BICD1, TRMT1, ARHGEF2, GSK3A, GPRIN2,
UTP25, FGF4, CDH15, NTRK3, DSTYK, CCDC85C, ZNF592, JAK2, ICA1, C1orf159, ZBTB7A, STX2, HTATIP2, AVL9, GNA11, IDUA, UBE2D4, WIZ, EPS8L1, DENND4C, CEP72, HBB, COX16, AKAP8L, TRPM2,
THNSL2, IL1B, BAHCC1, FSD1, ATF6, FANCF, EPN3, NF2, YLPM1, CBFA2T2, CDC42EP2, IL1RAPL2, FAM162A, LMBR1L, BABAM2, RBM5, FAM174B, SLC22A7, RAPGEF6, GFOD2, PPIL2, ICAM1, FCHSD2, PPARD

Decreased expression (99):
- GLDC (glycine decarboxylase)
- BHMT (betaine--homocysteine S-methyltransferase)
- LRRC61 (leucine rich repeat containing 61)
- LOC257152
- SUN2 (Sad1 and UNC84 domain containing 2)
- C5 (complement C5)
- SERPINB8 (serpin family B member 8)
- H4C11 (H4 clustered histone 11)
- OR5I1 (olfactory receptor family 5 subfamily I member 1)
- KBTBD4 (kelch repeat and BTB domain containing 4)
- SLC36A1 (solute carrier family 36 member 1)
- MTARC1 (mitochondrial amidoxime reducing component 1)
- SUSD4 (sushi domain containing 4)
- PVRIG (PVR related immunoglobulin domain containing)
- TCHH (trichohyalin)
- CCR8 (C-C motif chemokine receptor 8)
- BEAN1 (brain expressed associated with NEDD4 1)
- SERPINI2 (serpin family I member 2)
- GMEB1 (glucocorticoid modulatory element binding protein 1)
- CORO7 (coronin 7)
- PIEZO2 (piezo type mechanosensitive ion channel component 2)
- HPGDS (hematopoietic prostaglandin D synthase)
- FAM174C (family with sequence similarity 174 member C)
- ANXA2P1 (annexin A2 pseudogene 1)
- ELP6 (elongator acetyltransferase complex subunit 6)
- DET1 (DET1 partner of COP1 E3 ubiquitin ligase)
- BIRC7 (baculoviral IAP repeat containing 7)
- RPS6KA4 (ribosomal protein S6 kinase A4)
- FSCN3 (fascin actin-bundling protein 3)
- NEUROD6 (neuronal differentiation 6)
- FSHB (follicle stimulating hormone subunit beta)
- CDH22 (cadherin 22)
- COL6A3 (collagen type VI alpha 3 chain)
- SLC6A12 (solute carrier family 6 member 12)
- S1PR4 (sphingosine-1-phosphate receptor 4)
- SOX21 (SRY-box transcription factor 21)
- LEMD3 (LEM domain containing 3)
- PSAT1 (phosphoserine aminotransferase 1)
- TMSB4Y (thymosin beta 4 Y-linked)
- VPS39 (VPS39 subunit of HOPS complex)
- UCP1 (uncoupling protein 1)
- GPR176 (G protein-coupled receptor 176)
- ATXN2 (ataxin 2)
- FUZ (fuzzy planar cell polarity protein)
- PDE8B (phosphodiesterase 8B)
- MBNL3 (muscleblind like splicing regulator 3)
- AGPS (alkylglycerone phosphate synthase)
- CNPY3 (canopy FGF signaling regulator 3)
- SNX15 (sorting nexin 15)
- CHGB (chromogranin B)
- GPC3 (glypican 3)
- IRS4 (insulin receptor substrate 4)
- LGALS13 (galectin 13)
- ZNF184 (zinc finger protein 184)
- KRT32 (keratin 32)
- CYB5R2 (cytochrome b5 reductase 2)
- ABCB7 (ATP binding cassette subfamily B member 7)
- MCOLN3 (mucolipin TRP cation channel 3)
- C1orf105 (chromosome 1 open reading frame 105)
- OR10J1 (olfactory receptor family 10 subfamily J member 1)
- TASL (TLR adaptor interacting with endolysosomal SLC15A4)
- FLCN (folliculin)
- TIMM22 (translocase of inner mitochondrial membrane 22)
- RPS4Y1 (ribosomal protein S4 Y-linked 1)
- SLC9A5 (solute carrier family 9 member A5)
- CORT (cortistatin)
- CD1A (CD1a molecule)
- TMEM39A (transmembrane protein 39A)
- ASGR2 (asialoglycoprotein receptor 2)
- A4GNT (alpha-1,4-N-acetylglucosaminyltransferase)
- MMP7 (matrix metallopeptidase 7)
- TMEM187 (transmembrane protein 187)
- SPP2 (secreted phosphoprotein 2)
- CHAC1 (ChaC glutathione specific gamma-glutamylcyclotransferase 1)
- MAML3 (mastermind like transcriptional coactivator 3)
- ZNF787 (zinc finger protein 787)
- ZNF74 (zinc finger protein 74)
- HTR1E (5-hydroxytryptamine receptor 1E)
- SLC7A7 (solute carrier family 7 member 7)
- TCN1 (transcobalamin 1)
- KLHL3 (kelch like family member 3)
- RBP1 (retinol binding protein 1)
- DRC9 (dynein regulatory complex subunit 9)
- KCNS1 (potassium voltage-gated channel modifier subfamily S member 1)
- SH2D2A (SH2 domain containing 2A)
- LILRA6 (leukocyte immunoglobulin like receptor A6)
- KIR2DL3 (killer cell immunoglobulin like receptor, two Ig domains and long cytoplasmic tail 3)
- OPRK1 (opioid receptor kappa 1)
- NAA11 (N-alpha-acetyltransferase 11, NatA catalytic subunit)
- IL15RA (interleukin 15 receptor subunit alpha)
- PIPOX (pipecolic acid and sarcosine oxidase)
- YJU2 (YJU2 splicing factor homolog)
- EGR2 (early growth response 2)
- SERPINF1 (serpin family F member 1)
- ARRB1 (arrestin beta 1)
- TEDC2 (tubulin epsilon and delta complex 2)
- MTMR10 (myotubularin related protein 10)
- NCALD (neurocalcin delta)
- KRT85 (keratin 85)
